Muscle Hierarchical Clustered Focal GSE154254 3
Homo sapiens, Enrichr library RNAseq Automatic GEO Signatures Human

Study: GSE154254
Set type: genes differentially expressed between conditions of a GEO RNA-seq study

Up-regulated or higher (250):
TAF5L, PREPL, MAP1LC3C, LCOR, AUTS2, CEMIP2, KDM1B, KLHL28, PRKAR2A, LOXL4, TLCD4, AKAP6, HCFC2, PRH1-PRR4, ELAVL2, PPTC7, LIMS1, KIAA0232, CYSLTR1, AGPS, NAA15, PUDP, CAP2, PVR, GLB1L3,
SORBS2, EIF5A2, HSPH1, DDX18, HHATL, DYRK2, TMEM65, TOMM70, ZBED4, PPP1R15B, OGFRL1, KBTBD6, ANKRD44, LYSMD3, KPNA4, TENT4B, MOB1B, USP15, KIAA1549, CDV3, DIPK2A, ZMYM2, TJP1, CTAGE8, EDRF1,
PEDS1-UBE2V1, MYOM1, SEMA6A, SMYD1, ATP13A3, FAM217B, RYR1, RBM15, DICER1, CDC14A, TMTC4, UPRT, MAP3K1, GRIP2, CASS4, RP11-766F14.2, ARL5B, CD46, ATL2, PPME1, FYTTD1, SEL1L, BEAN1, TMEM38A, RP11-47I22.4,
UBR1, EOGT, SMARCAD1, GALNT7, RO60, ZNF805, CH507-9B2.4, ABLIM1, APOBEC2, STARD13, EIF4EBP2, ZNF12, NOC3L, HMGA2, EXOC5, GOPC, C1QL4, TRIM33, CCSER2, NEXN, ME2, HHAT, TGFBR1, CDC23, FAM171A2,
NCBP1, CELSR1, SLAIN2, ZNF326, EIF4G2, KIF1B, TBCEL, PLCL1, GRB10, MAPK6, DOCK11, KCNJ12, ZBTB18, ZBTB10, MFAP3L, REST, SSX2IP, CNOT6L, MARCHF7, PGAP1, LYPLA1, GALNT4, ITGA6, PROSER1, FBXW11,
LARP4, CLCN5, RBM24, LDB3, ITGA1, UCHL5, CPED1, MEF2C, BICD2, LDLRAD3, NUP155, UBE3A, TPP2, WWC2, AFAP1L1, TRMT1L, ADAMTS15, DENND4A, ABCE1, OTUD6B, NUP58, LIPA, BCAT1, N4BP3, JPH1,
INPP4B, COL11A1, CSNK2A1, RANBP6, AKAP9, ZNF106, YES1, RNF217, ADAMTS5, AGPAT5, RPL6P27, BAZ1A, PHF6, MARS2, HIPK3, QKI, SHOC2, ZNF280B, IGF2BP2, HOMER1, ITGB8, MTMR9, TDG, CBLL1, CCDC186,
GPR180, NEDD4, SINHCAF, LRRC8B, VASH2, TNFSF4, DDX21, PTBP3, BNC1, FIGN, NUAK1, SLC67A2, TRIM36, SRL, EAF1, SMPX, PNO1, CHRND, KLHL31, HDX, NECTIN3, USP53, PPT2, LATS1, ACHE,
NRAS, MAMDC2, RB1, LONRF3, ARL5A, VPS13A, ZBTB39, CPS1, PDE4D, STARD4, CDK3, RTCA, DAAM1, ASB2, PALM2AKAP2, ZNF268, SKIL, NAV3, ZDHHC21, RIMBP3B, YWHAG, HDAC9, PIGA, NIN, SLC25A24,
IREB2, KIF5B, XPO4, GPM6B, SLC39A14, IKZF2, RCHY1, AGO2, TMX1, IBTK, VPS36, DCPH1, MIB1, TLCD4-RWDD3, PCTP, EXOC6, RPS20P22, RNF19A, C3orf52, SKP2, MINDY2, SLC7A6, SMARCC1, DDX20, WFDC1

Down-regulated or lower (250):
ABHD4, AC002398.9, AC009060.2, AC083899.3, ACBD4, ACOT1, ACY1, AGAP2, AK8, AKR1C3, ALDH3A1, ALDH3A2, AMT, ANG, ANKRD13C-DT, APLP1, APOL2, ASS1, ATP2A3, ATRAID, AVPR2, B4GAT1, BAD, BAIAP2L2, BDKRB2,
BEX4, BLVRB, BOLA1, BPI, C11orf68, C12orf57, C1R, C1S, C8orf82, CAMKK1, CBR3, CCDC85B, CCL26, CD68, CDNF, CDRT4, CEBPB, CEMP1, CFAP119, CFAP184, CFI, CHKB-CPT1B, CLDN22, CLDN23, CLPP,
CNPY4, CNRIP1, CRYL1, CSF1, CTC-435M10.3, CTSD, CTSL, CYB561A3, CYBA, DBP, DDIT3, DHRS1, DHRS3, DLEC1, DMKN, DNAAF19, DNAJC4, DNAL4, DNASE2, DPP7, EFNB3, EIF4EBP3, EML3, ENDOG, EPHX1,
ESAM, ESM1, EVA1C, FAHD2CP, FAM156B, FBF1, FBLN2, FBXL15, FBXL9P, FBXO44, FCGRT, FES, FKBPL, FN3K, FNDC10, FNDC4, FTH1, FTL, FUZ, GBA1LP, GDPD3, GLMP, GNPDA1, GNPTG, GPANK1,
GUSB, H2AC19, H4C14, HCST, HDAC10, HDHD3, HEBP1, HIP1R, HLA-DMA, HLX, HMOX1, HYI, IDUA, IFITM10, IGFN1, LMF2, LRRC45, LYRM9, MAFF, MAP1LC3A, MAPK3, MAPK8IP1, MDP1, METRN, METRNL,
MIF4GD, MIIP, MRGPRF, MT1E, MT1X, MT2A, MTX1, NAA80, NACAD, NAGPA, NBL1, NDRG1, NDUFC2-KCTD14, NENF, NFKBID, NMB, NPIPA7, NQO1, NR1H2, NRSN2, NUPR1, OAF, OSCP1, OXCT2, P4HA3,
PCBP3, PCGF2, PCSK9, PELI3, PEX11G, PHF1, PIGQ, PIR, PKIG, PLEKHF1, PNMA3, PPDPF, PPIAP22, PPM1M, PROCA1, PTGR1, PTPRN2, RARG, RCN3, REEP2, REX1BD, RFNG, RGPD1, RHBDL2, RNASEH2C,
ROM1, RP11-15J10.1, RP11-347C12.3, RP11-425L10.1, RP11-434D12.1, RP11-514P8.6, RP11-756A22.7, RP4-583P15.15, RP5-850E9.3, RPP21, SAP25, SAT1, SCARF2, SCRN2, SELENOM, SELENOO, SFRP1, SH2D3C, SH3BGR, SHMT1, SLC1A5, SLC33A2, SLC39A3, SLC47A2, SLC50A1,
SLC75A1, SMAGP, SMIM11B, SMIM29, SMKR1, SMPD1, SNX21, SNX8, SORBS3, SPHK1, SPP1, SQSTM1, STARD5, STK16, STK32C, SULT1A1, SYNGR1, SYT8, TBC1D17, TCEA2, TEN1-CDK3, TFPT, TKT, TMCO4, TMEM150A,
TNFRSF14, TNFSF12, TOP3BP1, TP53I13, TPST1, TREX1, TRIB3, TSPAN4, TSPYL2, TTLL1, VAMP2, VEGFB, VKORC1, VPS9D1, YPEL3, ZACN, ZFP36, ZFTRAF1, ZFYVE19, ZNF133, ZNF177, ZNF414, ZNF580, ZNF581, ZNF672
